Organism: Homo sapiens
Source: Harmonizome dataset LINCS L1000 CMAP Signatures of Differentially Expressed Genes for Small Molecules
Set type: small molecule perturbation
Association: gene-small molecule associations by differential expression of gene following small molecule perturbation
Measurement: gene expression by L1000 assay

Increased expression (6):
- 1060P11.3
- FOSL1 (FOS like 1, AP-1 transcription factor subunit)
- GADD45A (growth arrest and DNA damage inducible alpha)
- H1-2 (H1.2 linker histone, cluster member)
- H2BC5 (H2B clustered histone 5)
- PODXL (podocalyxin like)

Decreased expression (8):
SNAP25, TOP2A, PRKCH, BAMBI, FGFR3, UBE2C, CDK1, CDK2

Gene list: BRD-K33379087_tivantinib_A549_24_h_1.11_um
